Organism: Mus musculus
Source: Enrichr library Gene Perturbations from GEO
Set type: genes differentially expressed after knockdown, knockout, mutation or overexpression of the named gene
Resource: http://www.ncbi.nlm.nih.gov/geo/

Up-regulated or higher (235):
1200016E24RIK, 3930401B19Rik, 5430421B17, 5830411K21RIK, 5830474E16Rik, 6430537K16Rik, 6720407P12Rik, 9430027B09Rik, 9430047L24Rik, 9530086O07Rik, A330001L22Rik, A430103D13Rik, A730054J21Rik, Ackr3, Actn3, Adamts20, Adamts6, Adamtsl4, Adcy2, Adcy6, Adgrb3, AI314604, AI605517, Akr1c14, Alcam,
Alx1, Ano1, Ano4, Aplp1, Arhgap20, Arhgap22, Asic1, Asic2, Bnc1, Astn1, Atp2b1, AW046287, B3glct, B3gnt9, B930068K11Rik, BC052040, Bend4, Bicc1, Bmi1, Bmp4, Bmp5, Bmper, C1qtnf12, C1qtnf3, C1rb, C1s1,
C630043F03Rik, Calml4, Ccn4, Cd1d1, Cdh11, Cdh2, Celf4, Cfh, Chst11, Clmp, Clstn2, Col1a1, Col3a1, Col4a5, Col4a6, Col6a1, Col6a2, Col6a3, Col8a2, Cpz, Crct1, Crispld1, Crispld2, Cyp7b1, D230040A04Rik,
Dach2, Dkk2, Dlk1, Dner, Ecm1, Efemp1, Efna3, Egflam, Enpep, Enpp4, Esco2, Fah, Fam171b, Fam43a, Flrt2, Flrt3, Fmod, Foxc1, Foxp1, Fras1, G6pc2, Gas1, Gata2, Gata5, Gdf10,
Gm14290, Gm14434, Gm15498, Gm15663, Gm2137, Gm38457, Gm5643, Gm5817, Gm6860, Gpr85, Grhl1, Gria4, Gucy1a1, Hey2, Hic1, Higd1c, Hoxa5, Hoxa9, Hoxc10, Hoxc4, Hoxc8, Hspa2, Ibsp, Id2, Id4,
Il1rapl1, Il33, Islr, Itm2a, Kcnab1, Kcnj8, Kcnq5, Kcnt2, Kif26b, Kifap3, Krt19, Lamc3, Ldb2, Ldlrad3, LHFP, Lingo1, Lratd1, Lrrn4, Lrrtm4, Ltbp1, Lum, Lyz1, Mc2r, Meis2, Mex3b,
Mex3d, Mfap4, Mgam, Mgp, Mmp2, Mn1, Myrf, Naalad2, Nbea, Nefl, Nefm, Negr1, Nfib, Ngp, Nr2f1, Nsg2, Pagr1a, Pamr1, Parm1, Pbx3, Pcdh11x, Pcdh19, Pcdh8, Pcdhb20, Pcdhb3,
Pdzrn4, Pgm5, Plod2, Plscr1, Postn, Ppargc1a, Ppp1r3b, Prnp, Procr, Prr5l, Pter, Ptger4, Ptgs1, Ptn, Rab33a, Rai2, Rarb, Rbms3, Cck, Rnd3, Rnf112, Rnf150, S100a4, S100a6, S100a8,
Sema3d, Sfrp1, Sfrp2, Sgcd, Shisa3, Slc22a3, Slit3, Smarca2, Smim48, Snta1, Tafa2, Tagln, Tbx18, Tenm3, Tenm4, Tgfb3, Tgm2, Tmcc3, Tmem119, Tmem178, Tmem45a, Tmigd1, Tmtc2, Trim9, Twist1,
Twist2, Unc5c, Unc5d, Upk1b, Vldlr, Wsb1, Zbtb8a, Zcchc12, Zeb2

Down-regulated or lower (364):
Emcn, Rasgef1b, Exph5, Asns, Pnliprp2, 6030422H21Rik, Camsap3, Chac2, Aldh1b1, Krt8, Tie1, Med14, Tmem204, Hecw2, Rasa3, Eps8, Nopchap1, Reep1, Gm5083, Rnd2, Thbd, Mex3c, Rnf19b, Tnfrsf21, Ptpro,
Vgll2, Cyp11a1, Sh2d4a, Tle6, Sel1l3, Wnt6, Gxylt2, Nrn1, D13Ertd666e, Gstm6, Lgals7, Nr0b1, Cdh9, E330027M22Rik, Orc1, Ptgr1, Frmd6, Rnaset2a, Slitrk1, Cgn, Ttc39a, 6430710C18Rik, Rgs18, Cga, Smpdl3b,
Smim10l2a, Aard, Icam2, Rgn, Bag3, Cd200, Plxdc1, Nos3, Nrtn, Sprr2d, Psat1, Adm, Rnase1, Lypd8l, Acaa2, Taf7l, Stt3b, Hmgcs2, Tal1, Rmst, Myl9, Pacsin2, Ppbp, Tmprss13, Htra1,
Ttc38, Dusp4, Bmyc, Siglecg, Me1, Dct, Pkp2, Trhde, Slc10a4-ps, Aldh1a7, Ccnjl, Ccdc61, Vnn1, Ifnar1, Nr5a1, Ces1h, Il10rb, Myo5b, Fads6, Smcp, Sgk1, Ada, Mfap3l, AI256396, Gpat3,
Cstdc1, Cpa1, Sox9, Hk1, Fndc5, Ppara, Ldhb, Abhd3, Zfp277, Mtcl1, Ppcs, Spint2, Itgb5, Zfp692, Klk1, Tex15, Nudt19, Clec1b, Myzap, Phlda1, Ces3b, Cbln1, Mbnl3, Vwf, Plvap,
Gap43, Gstm2, Klhl23, Aldh3b1, 5230400M03Rik, Gk5, E030030I06Rik, Rgs2, Pf4, Rimkla, Inhbb, Sphkap, Serpinb6a, Rph3al, Slc18a2, Pank1, Pik3r3, Fkbp9, Aqp5, Tkt, Mboat2, 1810065E05Rik, Ereg, Ren1, Spsb4,
6720475J19Rik, Rgs11, Hsbp1l1, Tmem50b, 2610034E01Rik, Cst9, Prr13, Gask1b, Pcsk6, Etv2, Stc2, Gamt, Ces1d, Gem, Gna14, Krt20, 4930563E18Rik, Il15, Tmem184a, Aldh3a2, Mid1ip1, LOC100040601, Myo1a, Sybu, Slc35g1,
Bmp2, Cmtm8, Cbr3, Rgcc, BC021891, Pnliprp1, Vwce, Gja4, Shisa2, Septin4, Kyat3, Myl1, Doc2b, Itpka, Svopl, Lmo2, Fst, Kdf1, Ifitm1, Sat2, Nipal1, Nxf3, Igfbp2, Actr6, Ctrl,
Ccdc182, 2010204K13Rik, Adgrg1, Pla2g5, Cela3b, Dmrta1, Sprr2a1, Gsta2, Gm14226, Mettl24, Runx1, Nucb2, Gimap4, Kank3, Lrrc4, Cbln4, Elfn1, Agtr1a, Kcne3, Serpinb6b, Tph2, Stum, Atp10d, Mmd2, Cst8,
Serpinb1b, Gas6, Tle5, Lgr5, Dock4, Kctd14, Kitl, Clu, Trank1, Aldh1a1, Drp2, Smoc1, Gstm1, Sgms1os1, Tulp2, C77370, Rasgrp3, Rnf128, Cxcr4, Tmem35a, 9430012M22Rik, Hpcal1, Bst2, Ctxn3, Egr1,
Gbp2, Adgrl4, Spp1, Gadd45g, Tgm3, Cpeb2, Greb1, Ablim3, Cntn5, Aff1, Smpx, Itga6, Has3, Timp1, Defb19, Inha, Tdrp, D630039A03Rik, Rasef, Mmp15, Pld1, Cpa2, Cdc14b, Dnajc12, Frmpd1,
Ugt2b36, Idi1, GM20265, Msx1, Adamts16, Cnga1, Vsig10, Arhgdig, Mpzl2, Esm1, Shisa6, 1110035H17Rik, Cd34, Insyn2b, C230098O21Rik, Hpgd, Prcd, Tmem114, Slc7a2, Foxl2os, Gm5617, St3gal5, Hs6st1, Kcnt1, 6720418B01Rik,
Niban1, Rec8, BC068157, Gm2044, Ralgps2, Plbd1, AI661384, 6330411D24Rik, Mcrip2, Mlxipl, Dmrt1, Cyp26b1, B230337E12Rik, Akr1cl, Nppc, Dclk1, Slc41a2, Adam8, Timm8a1, Lypd6, Greb1l, 4930513N10Rik, Arhgap26, Tmem174, AW551984,
Pgbd5, Rmdn2, Gbp2b, Ddit4l, C1qtnf7, Fdxr, Tnfrsf19, SIGLEC5, Sema7a, Sox18, Pnlip, 4833419G08Rik, Slc35d3, Lhx9, Plxnd1, Apold1, Stambpl1, Calb1, Jak1, Cd2ap, Abcb1a, Snca, Popdc3, Amhr2, Etnk2,
Bltp3b, Serpini1, Gpr37, Rnaset2b, Kcnh1, Vav3, Pkig, Fmnl2, Txndc2, Tubb1, Plekhb1, Akr1b8, Slc1a6, 6030498E09Rik

Gene set: Cbx2 KO mouse GSE29485 sample 381
Study: GSE29485
